Set: BRD-K13204142
Species: Homo sapiens
Database: Harmonizome dataset LINCS L1000 CMAP Chemical Perturbation Consensus Signatures
Set type: small molecule perturbation
Association: gene-small molecule associations by differential expression of gene following small molecule perturbation
Measurement: gene expression by L1000 assay

Increased expression (299):
IFNA14, COL9A3, P2RY4, FBXO38, CAPN6, DNAJC7, MS4A2, GS1-600G8.3, EDN3, CAMK1G, MCHR1, LHCGR, TNP2, TTLL4, KIR2DL4, KRTAP5-8, TEX12, MRPS18B, VENTXP1, IFNA10, PAX4, OR2C1, EFCC1, DHX35, USP29,
OR10H2, KREMEN2, UFC1, CPLANE2, MC5R, UNC93A, CALML5, SMO, DOT1L, IFNA7, CBLIF, PDC, IGFBP3, OGDH, SLC7A4, GPLD1, ZNF814, IFNA4, RXRG, GPR37, CXCR5, SPTBN5, ADAMTS6, SHC1, TAS2R3,
DCTD, GABRR1, ERBIN, MTMR11, XCR1, NPBWR2, CHRNB3, NFX1, KRTAP2-4, LIMCH1, PPBPP2, FAM215A, NPHP1, RPS6KA6, SLC4A10, BRME1, A4GNT, HCN4, LOXL3, BTNL2, ZNF215, ABCD2, MTNR1B, ERBB3, UBE2I,
USH2A, ZNF471, GALR3, NEU3, NFE2L3, SSTR1, COQ6, RAB9BP1, GLYR1, GKN1, LRIG2, DLK2, GPR15, PON3, HHLA1, CDK2, MCF2L2, UTP25, PSMB8, KRT76, PDE6C, H4C7, ZNF207, THRB, CST5,
TAS2R8, ITPRID2, S1PR5, CYP3A43, KCNJ10, SPOCK3, CRHR2, BPESC1, CCDC177, ZNF750, MCRS1, SORCS3, SMG9, SULT1E1, AP3B1, SECTM1, ATP4B, PGGT1B, OR5I1, CLDN17, GLIPR1, MSH4, SYCE1L, IFNA17, GDF10,
LINC00474, CYP2B6, ZNF674, FAM114A1, TRPM6, ADAMTS12, ZNF549, RLBP1, NECAP2, AGBL3, CLCA3P, ZBTB33, MTMR7, CACNA1E, CFHR5, CDY1, CD44, FOXL2, MLNR, EPB41, RORC, PRODH, CABP5, CTNNA1, DDX23,
B3GALT1, YWHAH-AS1, ATXN3L, DRD5, GJC1, HRH4, FCGR1A, BUB1B, COL19A1, RYR3, LORICRIN, EPN3, PTH, TLL1, ERN1, MOCS3, SNX29, KLRG1, IFNA8, PKD2L2, ARHGEF40, PDE12, XRCC2, MLN, GDF9,
IFNA16, DLX4, ADTRP, PPEF2, GPR88, GNG12, GPR31, PDAP1, HERC2P3, RPE65, HNRNPA3P1, FASN, KIF24, SBSPON, KRT37, CRYBA1, QTRT2, TCN2, GRIK3, HSPB1, LIPF, CD5, CNPY2, CUL1, TNPO3,
ZFAND3, DSG1, POU1F1, JPH2, IFNA21, SMR3B, SH3TC2, ADM2, OR2J3, MYO1E, RFPL1, MCPH1, SEC23IP, COMMD10, PITPNM3, UCK2, HBE1, B3GALT5, CAPZB, H3C1, AHNAK, GRID2, FOXD1, KCNE2, EFNA4,
ROR2, RPAIN, SPO11, NTNG1, MPHOSPH6, ANGPTL7, SARDH, ALOX12B, ZNF780B, FOXC2, BCO1, ZNF205-AS1, NDUFB6, RNH1, GP6, CWF19L1, SRP14, DNASE2B, PTMA, MAGEC3, OR2W1, GJB5, GTPBP10, RHBDL1, KRTAP4-7,
NR1H4, POU4F3, HEXA-AS1, NUP62CL, PTENP1, AQR, CAV1, SCRT1, SLC6A7, NRDE2, GRIK1, OR3A1, ADAMTS20, GNRHR, TCF12, RPL10, TMEM143, FGF5, CCR4, SLC30A3, NOX3, GRM7, P2RX6, VAV2, COMT,
S100A10, SLC6A3, CELSR1, RARS2, SLC39A2, KRT81, SCN8A, PCDHGB4, ATP8A2, DSCR4, OR1E1, HMGA2, ASCL2, NETO2, TAAR2, ZNF573, HDHD5, CNTN5, TRIM14, KIRREL1, CZIB, POLR1HASP, AKR1D1, GLI2

Decreased expression (195):
TCEAL4, RRAGD, OXCT1, ZNF443, NUDT4, LAMC2, MIR124-1HG, RAP2A, ADAMTS5, VPREB1, MPZL1, GPD1L, ATP8A1, NFAT5, CPNE3, CDS2, PPP3CC, GALNT1, APPBP2, IPCEF1, PIK3R1, PCMT1, FAM3C, PINLYP, FBRS,
SRPRB, VAPA, PLA2G15, HIVEP2, GNG7, RETREG2, LZTS3, NPY, PSMG1, HECTD4, AREL1, WT1, FBXO34, TAGLN, KLHL2, TP53TG5, FOSL2, SLC4A1, PPP3CB, RALA, TREM1, JAG1, COL11A1, CRISPLD2, IL1RAP,
COX11, SC5D, KLHL26, CDH22, METTL2B, PDGFRA, LYPD1, CCL11, HAS1, IQCC, TRIB1, ZNF124, C21orf91, KLHL24, MAP1LC3C, PARG, LRRC40, TMOD1, DAAM1, ELF4, YBX2, CBLB, IQSEC1, ENC1, VPS26A,
IGLL1, IFNAR2, GSK3B, SLC25A4, SORL1, ARID4A, ABCC4, RGL1, CELF3, STAC, ITGA2B, DNM1L, NMNAT2, ATP6V1B1, WDR47, GNA15, ECSIT, TNFAIP6, NUP133, ABI1, TSNAX, CRNKL1, ZEB2, KATNBL1, DCUN1D1,
SLC12A8, ZNF337, LYRM1, GUCY1B1, APPL1, DNAJC6, SASH3, FANCA, TMEM106B, USP32P2, PRKCI, SERGEF, LPGAT1, FAM171A1, RRAGC, SNAP91, TASP1, RNF19B, DHPS, UNC13A, TBPL1, CLASP2, DCN, PLCH2, DDRGK1,
RABGAP1L, SLC9A6, CRYAB, GOLT1B, TBX2, TMEM9B, AGAP2, AHSP, GYG1, SLC37A1, SGPL1, PDCL, PGM3, ALS2CL, MCCC1, SUSD6, KRAS, UGCG, AURKC, UBE2D1, KCNIP2, RBM12B, UFL1, MYT1L, FOSB,
MKKS, INS, BBX, SNCA, KIF3C, EFNB2, FOXO4, SMARCA4, TNFRSF14, NPR1, SEPHS2, ASB6, CPSF4, PELP1, RBM17, C1GALT1, KCNA5, DMTN, SNAPC1, CCN4, HP, BTN2A3P, CLDN10, INTS6, CAMKMT,
ANKRD46, FRMD4B, CCDC6, OTUD3, SHCBP1L, PHTF2, PRSS1, ELAVL3, DGKI, ZNF292, PSMG2, ENDOG, LIFR, AKAP4, E2F3, PLA2G2A, UBE4A, TMPRSS2, LGALS8, PHF7
